Organism: Homo sapiens
Source: Harmonizome dataset NIBR DRUG-seq U2OS MoA Box Gene Expression Profiles
Set type: drug perturbation
Association: gene-drug perturbation associations by differential expression of gene following drug perturbation
Measurement: gene expression by RNA-seq

Decreased expression (2):
- SOX4 (SRY-box transcription factor 4)
- SLC25A3 (solute carrier family 25 member 3)

Gene set: BB-73-OX38_0.01uM
Dose=0.01uM, R-1663, Known FactorXa inhibitor targeting F10 (Novartis, 24849206)
Link: https://pubchem.ncbi.nlm.nih.gov/compound/24849206
